Organism: Homo sapiens
Source: CM4AI KOLF21J CRISPRi Gene Perturbation Atlas, Harmonizome

Up-regulated genes (209):
ABCA13, ADGRA1, ADH1A, ALDH3B1, ALDH6A1, ANGPTL3, ANKRD53, AOC1, ARHGAP22, ARHGAP36, ARL13A, ATP13A4, AZGP1, BNIP3, BTBD2, C3orf80, C7orf57, C9orf50, CACNA1S, CATSPERZ, CD274, CD300A, CELF3, CEP295NL, CHIT1,
CHRNB3, CHST14, CLDN18, CLDN22, CMTM4, CMTM5, CNGB1, COLEC10, COXFA4L3, CPLANE2, CREB3L4, CSNK1A1L, CTF1, CXCL1, CXCL16, CYB5D1, CYP2U1, DARS1, DBNL, DCAF8L2, DDN, DHH, DMBX1, DNAAF6, DRD3,
DTX3, DUXB, EBI3, ECM1, EDDM3A, EFCAB12, EIF1B, EIF2S3B, ELAVL3, ELK1, EN1, ENTHD1, ERVV-1, FAM171A2, FAM91A1, FGFBP2, GALNT5, GBP1, GFAP, GNGT2, GOLGA8M, GPR21, GPR75, GRAP, GSTT4,
HEATR9, HES2, HES3, HNF1A, HTR3E, IFITM10, IL5RA, KCNE4, KCNIP3, KCNK4, KLK15, KRT80, LAMP5, LEP, LIPH, LMNTD1, LMO1, LNX2, LRRC31, LRRN4, LST1, LVRN, MIA, MIOX, MMP20,
MS4A14, MUC13, MUC5B, MYADML2, NDP, NHSL1, NIBAN3, NKX2-2, NLRC4, NLRP11, NNMT, NOX1, NRROS, OLIG2, OPRK1, OR10A3, OR2B6, OR9A2, ORMDL1, P2RY13, P2RY8, PABPC1L2B, PAGE4, PCDHAC2, PDE10A,
PDE6H, PDGFC, PDXDC1, PIGZ, PLA2G4E, PLAAT5, PLCD3, PLEKHA4, POTEI, PRR35, PSCA, PSG9, PTGDR2, PXDN, PXT1, RADX, RBMXL2, RGS4, RIMS4, RNASE11, RNF224, ROS1, RXFP1, S100A1, SAG,
SEPTIN2, SERPINB8, SHOX, SIGLEC1, SIGLECL1, SIX2, SLC16A6, SLC25A45, SLC26A1, SLC2A4, SLC30A8, SLC37A2, SLC46A2, SLC7A6OS, SMCP, SMIM30, SMIM40, SNAP47, SOSTDC1, SPATA31E1, SPATA46, SRD5A1, STMN2, STMND1, SUSD2,
SYNC, TAS2R39, TBC1D28, TDO2, THEM5, THTPA, TMCO1, TMEM176B, TMEM229B, TMEM45A, TMPPE, TOX3, TPCN2, TRAPPC11, TREM2, TRIM31, TRPV6, TTC16, TXNDC11, UBE2U, UCN, UCP3, UTS2B, WDFY4, ZFYVE1,
ZNF217, ZNF219, ZNF256, ZNF316, ZNF540, ZNF714, ZNF831, ZNF99, ZSCAN4

Silenced gene: ERVMER34-1
